Gene set: NF1
Organism: Homo sapiens
Source: Harmonizome dataset CM4AI KOLF21J CRISPRi Gene Perturbation Atlas
Set type: gene perturbation
Association: gene-gene perturbation associations by differential expression of gene A following perturbation of gene B
Measurement: gene expression by RNA-seq
neurofibromin 1. This gene product appears to function as a negative regulator of the ras signal transduction pathway. Mutations in this gene have been linked to neurofibromatosis type 1, juvenile myelomonocytic leukemia and Watson syndrome. The mRNA for this gene is subject to RNA editing (CGA>UGA->Arg1306Term) resulting in premature translation termination. Alternatively spliced transcript variants encoding different isoforms have also been described for this gene. [provided by RefSeq, Jul 2008] (NCBI Entrez Gene Database, 4763)

Increased expression (228):
DMBX1, UGT1A7, OR1A1, PCDHB8, FOXA2, SLC35G5, PKP1, SOX18, SERPINE1, OR10A4, MAGEA3, XAF1, TACSTD2, CXCL14, HPR, ERVFRD-1, TRIM63, CLDN2, ACOT1, RS1, TNFRSF13B, SH2D6, UCP1, TAS2R10, AVP,
GSTT2, MYL1, SPAG6, TPRX1, NR2F2, DSPP, PSD2, VSX1, DIO1, OLFM4, SSTR5, DIRAS3, RFPL2, CRH, ACVRL1, OCSTAMP, CRYGA, IL2RA, PRG2, IL5, COXFA4L3, CABCOCO1, RTL9, G6PC1, HTD2,
H3-5, ZAR1, ROPN1B, ST6GALNAC2, HBG2, RNF227, CFAP141, CSNK2A2IP, CIMIP2B, TEX53, THSD8, PRR20G, TBC1D3I, DEFB109B, PNMA8C, SERTM2, MGAT4D, RD3, ZG16B, DLK2, TAS1R2, OOSP1, VCX3B, KRABD1, GJD2,
GJD4, KLRF1, RNF183, MS4A5, STMN4, KRT80, TREX2, MYEOV, FOXC1, ARMCX5-GPRASP2, UGT2B4, ARL14EPL, CSAG1, MIA, NEUROD1, PRM1, GLYATL3, SAMD5, GFI1B, AGAP2, PLA2G12B, PRH2, OTOP3, PCDHGB4, FOSB,
PRSS54, IBSP, RGS4, CSF3R, SLC7A4, ADGRF1, PSD, ASTL, CLIC3, CYP2A6, SPINK9, C2CD4B, PCDHGA4, SPATA31E1, NUPR1, OTC, KISS1, EGR2, CST1, CEBPE, CTRB1, KLK2, CNTF, HAMP, FUT5,
AMDHD1, SYT5, ST18, ADRA1B, GOLGA8T, GREM1, PF4V1, ANGPTL6, MMP13, AHSG, SERPINC1, NLRP14, CEACAM21, RAB7B, CYBB, MROH2A, ASCL5, PSMA8, CNGB1, ADAM18, RTN4RL1, ASAH2, CYP2C19, GPR150, NXF2B,
PXT1, SCN3B, CHST9, PLEKHH2, MLXIP, NUMA1, ACE2, PTGDS, SERTAD1, PTCD2, NUDT9, PABPC1L2A, MXRA5, EBF2, SACK1A, SMIM47, SGK2, DPRX, ADAM29, LGALS7B, FMO1, MUSTN1, NCDN, ST8SIA5, RASAL1,
CTDP1, CACNG2, RPS7, SMIM30, B2M, C1QTNF2, KIAA0232, DEAF1, UGDH, DBR1, SF3B1, KRT222, PIGBOS1, ALG1, SLC7A9, GJA3, DGCR6, IFT70A, SPATA20, MCAM, DNAJC9, UPK1A, NTHL1, IRF3, TRAF2,
HEXD, ZNF296, ATP6V0E2, CYP27B1, CFAP43, TDRD6, ZNF384, LDOC1, FCER2, VCPIP1, IL1RAP, ZDHHC16, SUMO4, ACP1, KCTD20, PTPN6, H2AC25, NDUFC2, CPNE5, NAF1, NUDT12, PCDH15, LRP2, SLC6A11, DNAJC27,
PARP14, ANKRD18B, ALG2

Decreased expression (93):
ALDH1A3, IL31RA, CLEC4D, NTRK1, ADAM8, XPNPEP2, BTNL8, CIROZ, OR2AG1, DUSP26, IER5L, ICAM4, EBI3, TMPRSS6, TBXA2R, C1QTNF12, CCNA1, SPHKAP, GDPD3, ZC3H12D, TENT5D, FGR, MEIOSIN, DCDC2B, CES4A,
BOD1L1, CNTN2, NF1, CELSR2, ITLN2, SORCS3, FAM117A, STOML1, MGARP, HSPA1L, MYT1L, ETNPPL, RAPSN, FBP2, PRODH, TPCN2, NAA40, GARNL3, SNAPC4, ZDHHC5, ADCY5, KLHL8, OPA3, NFASC, SPATC1L,
CAMK2G, ZNF287, EXOC1, MBD5, DAND5, APBB3, DMC1, BCL7C, TMEM79, DCAF10, DCBLD1, WASF3, IPO7, STX5, TTC31, LMBRD1, CKAP2, SLA2, TAS2R30, RBBP4, LHX1, HSD17B1, FBXO15, FRMD8, KIF5B,
PLAA, ABITRAM, DSEL, RNF145, NANOGP8, ATF2, ST3GAL2, GLYATL2, PTAR1, PIF1, AIDA, MTHFD1L, KCNJ10, KCNMB2, ARSB, PPP2R5D, CPXM2, CNTN4
